Organism: Homo sapiens
Source: Enrichr library RNAseq Automatic GEO Signatures Human
Set type: genes differentially expressed between conditions of a GEO RNA-seq study

Up-regulated or higher (250):
CACNB4, NR3C2, CCNT1, GUCA1B, RP11-6L6.2, NONOP2, CFAP53, NPR3, PCF11, MICD, SCUBE2, TIPARP, SPX, RANP4, IMPG2, CD38, HLA-V, PTGER3, APOLD1, SLC10A1, F3, SON, KIR3DS1, HEATR9, CMYA5,
ZNF418, MYRFL, DCAF4L1, ABI3BP, OR2A20P, PHLDA1, LAMB1, ASH1L, MXD1, C3orf62, CCNL1, DNHD1, TNXB, MRPL2P1, SPDYA, ZC2HC1C, LRIT3, CA14, TEX29, PRSS37, SNORC, OR14L1, RC3H2, PPP1R1C, BEND3P3,
SPATA31G1, NUP210L, CLGN, NKAPL, KLHL35, MAP3K19, ZKSCAN8P2, MSH4, MYH7B, HYPK, RCC2P7, CCDC17, SEC31B, TNFRSF10D, CBX5, CSPG5, IDI2, TAS2R5, CRY2, IFNA20P, EMD, RAPSN, KIR3DL1, NEB, ZKSCAN8P1,
CT45A6, CRYBA1, KCNS1, KCND3, CC2D2B, WNT8B, WDR74, DOT1L, RFX3, ANKDD1B, TAS2R4, RC3H1, SRSF12, FNDC3CP, PTCH2, CHRNA10, ACOT12, HLA-W, DNAH12, RBBP6, N4BP2L1, ERP27, PRUNE2, STPG4, KPNA6,
FAP, HTR2B, CSTF3, ATXN1, RP11-159D12.5, ST8SIA6, GRK7, MASP2, SYTL2, LRRN2, NFIA, PSMC3IP, TIGD6, PRLHR, ATXN1L, KIRREL2, KLHL29, HMBOX1, P2RY11, RP4-635E18.9, PIWIL4, EPHX1, PHKG1, LSMEM1, CDC42EP3,
SLC25A34, CA12, CNTF, FNDC3B, TSPOAP1, RP11-446E9.1, SAMD8, WNT2B, CTD-2647E9.1, KLF6, CUBN, PABPC1L, RP11-59D5__B.3, WNT9A, BTLA, MAFG, CDKL2, APLP1, YAP1P1, DNAI4, PPP1R15A, LRTM3, ZNF547, AVIL, PANK2,
EFCAB12, ADAM20P1, SLFNL1, STK35, TAS2R7, C1orf116, AOC2, COPS2, PKD1L3, RP11-30M20.1, XPNPEP3, ZBTB43, ITGA1, CTD-2666L21.1, RP11-681L4.2, GOLGA6A, ZRSR2P1, DCBLD2, PYGM, TPRG1, FOXI1, HMGB1P46, GPATCH2L, ZFAND3, GNMT,
RAB21, TBR1, ACVR1C, LAP3P2, RPL12P30, B3GNT4, CCDC62, SLC6A13, CDK5R1, RBM33, IFNA5, CAMK4, PP2D1, MED15, LY6G5B, COQ3, ZNF603P, TWF1P1, RPS29, ZKSCAN8, SERPINC1, PLSCR2, SMAD3, CFAP70, HOXA4,
RP11-405A12.1, ADAMTSL4, ZFP91-CNTF, PURB, SNX31, VDAC2P1, ITIH2, MYADM, PCDHB19P, SLC6A12, RAD9B, CFAP43, DYRK1A, RP11-767N6.2, ANKRD65, PLCD4, TRPS1, ZNF382, KRT18P29, KIAA1614, AOC3, CELF1, TG, WDR26, NXPE1,
MIA, OR5B2, SMCR8, SENP3-EIF4A1, PLEKHA6, ADAM21, MAP7D2, ZBTB6, GCNA, COMMD3-BMI1, GRIN2B, SLC25A18, CTSK, LGR5, LRRN4, ITGA2, ZNF596, ZBED6, LOX, FMNL2, PSPN, KCNAB1, PDZD2, MYBPC3, RSPH4A

Down-regulated or lower (250):
ABCD3, ABTB1, ACAD8, ACTR8, ADSS2, AKAP1, ALDH3A2, ALDH9A1, AMER1, ANGPT1, AP1AR, AP3M2, AP4B1, APAF1, ARHGAP21, ARL11, ARL6, ARMC6, ARMCX5, ASB13, ATMIN, ATP10D, B3GALNT1, BTN2A3P, BUB3,
C1GALT1C1, C9orf72, CARD6, CASP6, CASP7, CBR1, CBX2, CCDC112, CCDC43, CCND3, CD33, CD93, CDC5L, CENPB, CEP120, CEP250, CEP78, CH507-9B2.5, CHMP7, CKAP2, CKAP5, CMAHP, CMTR2, COG2, COMMD2,
COMMD8, COQ2, CREBL2, CRYBG3, CX3CR1, CYB561D1, CYP2R1, DCK, DCPH1, DDX1, DENND10, DEPDC7, DHX57, DIS3L, DNAJC13, DOK2, E2F6, EEF1E1, EFL1, ELMO2, ELP6, ETAA1, EXD2, EXO5, EXOC6,
EXOG, FAM217B, FBXO21, FBXO25, FGL2, FIGNL1, FPGT, FRMD8, FUT4, GAPT, GCLC, GCNT1, GLIPR1, GNPTAB, GPAM, GPHRB, GPR85, GTPBP8, HDHD3, HEATR3, HEATR5A, HENMT1, HLTF, HPF1, HSPA8,
HTR7P1, ICMT, IDH1, INTS10, INTS6, INTS8, IPO8, ITPRIPL2, IWS1, JADE1, JADE2, JRK, KCTD7, KIAA0040, KIAA0930, KLHL8, KLHL9, LARP7, LEO1, LMNB1, LMO4, LRRC8D, LRRCC1, MAGEF1, MAT2B,
MCM3, MCMBP, MCRS1, MFHAS1, MFSD8, MIS18BP1, MLKL, MMUT, MPZL1, MRPL27, MRPL32, MS4A6A, MSH2, MTREX, NABP1, NAE1, NAGK, NBPF1, NDUFAF1, NET1, NOL8, NSMCE4A, NUB1, OTULIN, PABIR1,
PAGR1, PAPOLG, PARP4, PCMTD2, PDHB, PGM2, PIGM, PIK3R1, PLA2G15, POLA2, POLR3GL, PPAT, PPM1K, PRDM4, PRKX, PSIP1, PTGFRN, PTPN2, R3HCC1, RAB3GAP1, RABIF, RASA2, RASA3, RBM12, RETREG2,
RETREG3, RINL, RIOX2, RIPK1, RITA1, RNASEL, RNF125, RNFT1, RP5-862P8.2, RPAP3, RPS6KA1, RSAD1, RSRP1, SCAMP1, SFMBT1, SH3PXD2B, SHQ1, SIGLEC9, SLC1A4, SLC35A1, SLC35A5, SLC35D1, SLC38A2, SLC40A1, SLFN11,
SMARCAD1, SMC3, SMC6, SPECC1L, ST6GAL1, STAP1, SUCNR1, TAF8, TARS2, TATDN3, TEX261, THEM6, TIGD2, TIPE2, TLR8, TMED1, TMEM131L, TMEM154, TMEM263, TMEM62, TMPO, TMTC4, TOR1AIP1, TRAK2, TRANK1,
TREML2, TRIM68, TTC14, TTLL12, TUBE1, URB2, USP31, UTP20, VANGL1, VDAC3, VPS25, WDCP, WSB1, ZBTB3, ZBTB38, ZFP62, ZNF248, ZNF252P, ZNF322, ZNF33B, ZNF518A, ZNF641, ZNF84, ZNF879, ZSCAN29

Gene set: Mll-R Pdx Cdki-73 Jq1 GSE129449 2
Study: GSE129449
